Gene set: BRD-A39268308_epibatidine (+/-)_A549_6.0_h_10.0_um
Species: Homo sapiens
Database: Harmonizome dataset LINCS L1000 CMAP Signatures of Differentially Expressed Genes for Small Molecules
Set type: small molecule perturbation
Association: gene-small molecule associations by differential expression of gene following small molecule perturbation
Measurement: gene expression by L1000 assay

Increased expression (32):
- 1060P11.3
- ACTA2 (actin alpha 2, smooth muscle)
- ADAM10 (ADAM metallopeptidase domain 10)
- AGR2 (anterior gradient 2, protein disulphide isomerase family member)
- ALDH1A3 (aldehyde dehydrogenase 1 family member A3)
- BCLAF1 (BCL2 associated transcription factor 1)
- BGN (biglycan)
- BTN3A2 (butyrophilin subfamily 3 member A2)
- CALD1 (caldesmon 1)
- CCN1 (cellular communication network factor 1)
- CD99 (CD99 molecule (Xg blood group))
- CDKN1B (cyclin dependent kinase inhibitor 1B)
- CLEC11A (C-type lectin domain containing 11A)
- COL10A1 (collagen type X alpha 1 chain)
- COL5A2 (collagen type V alpha 2 chain)
- COMP (cartilage oligomeric matrix protein)
- DKK1 (dickkopf Wnt signaling pathway inhibitor 1)
- HOXC10 (homeobox C10)
- HOXC6 (homeobox C6)
- INHBA (inhibin subunit beta A)
- ITGBL1 (integrin subunit beta like 1)
- MGP (matrix Gla protein)
- NPR3 (natriuretic peptide receptor 3)
- NRN1 (neuritin 1)
- PLAAT3 (phospholipase A and acyltransferase 3)
- PLOD2 (procollagen-lysine,2-oxoglutarate 5-dioxygenase 2)
- SORD (sorbitol dehydrogenase)
- SPOCK1 (SPARC (osteonectin), cwcv and kazal like domains proteoglycan 1)
- SRSF6 (serine and arginine rich splicing factor 6)
- SULF1 (sulfatase 1)
- VCAN (versican)
- ZNF185 (zinc finger protein 185 with LIM domain)

Decreased expression (44):
A2M, AQP1, ARNT2, CA2, CD40, CLEC3B, CLIC2, CLIC5, CLU, COX5B, COX7B, CXCL14, CYCS, CYP4B1, EPHX1, FRZB, GRB7, HSPA6, IDO1, IGF1, IGKV4-1, IGL, IL1R2, JCHAIN, LPAR6,
MUC16, NMU, PERP, PIK3CA, PPOX, PRCP, PTPRO, RNASE1, RPS5, SAMSN1, SCGB2A1, SOX11, TACSTD2, TNFRSF21, TNNT1, TRIM2, TSPAN7, TUBB2A, UCP2
